CPC017 SKB 24H-lumicolchicine gamma-10.0
Homo sapiens, Enrichr library LINCS L1000 Chem Pert

Set type: genes differentially expressed after treatment with a drug or compound
Resource: https://clue.io/

Up-regulated or higher (98):
- ADAMTS8 (ADAM metallopeptidase with thrombospondin type 1 motif 8)
- ADCK2 (aarF domain containing kinase 2)
- ARHGAP12 (Rho GTPase activating protein 12)
- ARHGAP33 (Rho GTPase activating protein 33)
- ATP6V1D (ATPase H+ transporting V1 subunit D)
- BCL7A (BAF chromatin remodeling complex subunit BCL7A)
- CDK10 (cyclin dependent kinase 10)
- CEP57 (centrosomal protein 57)
- CLEC7A (C-type lectin domain containing 7A)
- CTSS (cathepsin S)
- DEFB1 (defensin beta 1)
- DNAH9 (dynein axonemal heavy chain 9)
- DTNA (dystrobrevin alpha)
- DYNC1LI2 (dynein cytoplasmic 1 light intermediate chain 2)
- ECEL1 (endothelin converting enzyme like 1)
- EIF5A (eukaryotic translation initiation factor 5A)
- ERC2 (ELKS/RAB6-interacting/CAST family member 2)
- FBLN2 (fibulin 2)
- G6PC2 (glucose-6-phosphatase catalytic subunit 2)
- GNL2 (G protein nucleolar 2)
- HAVCR1 (hepatitis A virus cellular receptor 1)
- HBB (hemoglobin subunit beta)
- HNF4A (hepatocyte nuclear factor 4 alpha)
- HTR5A (5-hydroxytryptamine receptor 5A)
- IDUA (alpha-L-iduronidase)
- IL12A (interleukin 12A)
- INHBE (inhibin subunit beta E)
- ITGB5 (integrin subunit beta 5)
- ITIH3 (inter-alpha-trypsin inhibitor heavy chain 3)
- KDM4A (lysine demethylase 4A)
- LAMB4 (laminin subunit beta 4)
- LIMCH1 (LIM and calponin homology domains 1)
- LMX1B (LIM homeobox transcription factor 1 beta)
- MAP2K2 (mitogen-activated protein kinase kinase 2)
- MEIS3P1 (Meis homeobox 3 pseudogene 1)
- MPP3 (MAGUK p55 scaffold protein 3)
- MTMR7 (myotubularin related protein 7)
- MTMR8 (myotubularin related protein 8)
- NBR1 (NBR1 autophagy cargo receptor)
- NCR3 (natural cytotoxicity triggering receptor 3)
- NOP14-AS1 (NOP14 antisense RNA 1)
- NPEPL1 (aminopeptidase like 1)
- NQO2 (N-ribosyldihydronicotinamide:quinone dehydrogenase 2)
- NRXN2 (neurexin 2)
- NUDT7 (nudix hydrolase 7)
- OPRM1 (opioid receptor mu 1)
- PKLR (pyruvate kinase L/R)
- PLP1 (proteolipid protein 1)
- PLS3 (plastin 3)
- PLSCR2 (phospholipid scramblase 2)
- PLVAP (plasmalemma vesicle associated protein)
- PLXDC1 (plexin domain containing 1)
- PLXNA1 (plexin A1)
- PLXNB1 (plexin B1)
- PODXL (podocalyxin like)
- POLR3F (RNA polymerase III subunit F)
- POP5 (POP5 ribonuclease P/MRP subunit)
- PPP1R14B (protein phosphatase 1 regulatory inhibitor subunit 14B)
- PRX (periaxin)
- RC3H2 (ring finger and CCCH-type domains 2)
- REEP4 (receptor accessory protein 4)
- RFPL2 (ret finger protein like 2)
- RFX1 (regulatory factor X1)
- RHOV (ras homolog family member V)
- RIMS2 (regulating synaptic membrane exocytosis 2)
- RNASEH2A (ribonuclease H2 subunit A)
- RPA1 (replication protein A1)
- RPL18 (ribosomal protein L18)
- RPL31 (ribosomal protein L31)
- RREB1 (ras responsive element binding protein 1)
- RRP1B (ribosomal RNA processing 1B)
- SEC23A (SEC23 homolog A, COPII component)
- SERPINB3 (serpin family B member 3)
- SIKE1 (suppressor of IKBKE 1)
- SLC17A2 (solute carrier family 17 member 2)
- SLC22A1 (solute carrier family 22 member 1)
- SLC26A1 (solute carrier family 26 member 1)
- SLC29A1 (solute carrier family 29 member 1 (Augustine blood group))
- SLC30A10 (solute carrier family 30 member 10)
- SLC38A6 (solute carrier family 38 member 6)
- SLC38A7 (solute carrier family 38 member 7)
- SLC3A2 (solute carrier family 3 member 2)
- SNAPC3 (small nuclear RNA activating complex polypeptide 3)
- SOD2 (superoxide dismutase 2)
- SOX11 (SRY-box transcription factor 11)
- SPINK2 (serine peptidase inhibitor Kazal type 2)
- SPN (sialophorin)
- SPPL2B (signal peptide peptidase like 2B)
- SQLE (squalene epoxidase)
- SRC (SRC proto-oncogene, non-receptor tyrosine kinase)
- SRPK3 (SRSF protein kinase 3)
- SSTR3 (somatostatin receptor 3)
- SYTL2 (synaptotagmin like 2)
- TCF12 (transcription factor 12)
- TGM2 (transglutaminase 2)
- TMT1A (thiol methyltransferase 1A)
- WNT7A (Wnt family member 7A)
- WSB2 (WD repeat and SOCS box containing 2)

Down-regulated or lower (109):
- ABHD5 (abhydrolase domain containing 5, lysophosphatidic acid acyltransferase)
- ACTG1 (actin gamma 1)
- ADAM17 (ADAM metallopeptidase domain 17)
- ADM (adrenomedullin)
- AOX1 (aldehyde oxidase 1)
- APOC4 (apolipoprotein C4)
- APOD (apolipoprotein D)
- APOOL (apolipoprotein O like)
- APRT (adenine phosphoribosyltransferase)
- ARHGAP15 (Rho GTPase activating protein 15)
- ARPC2 (actin related protein 2/3 complex subunit 2)
- ARPP19 (cAMP regulated phosphoprotein 19)
- ARTN (artemin)
- ASGR1 (asialoglycoprotein receptor 1)
- ASGR2 (asialoglycoprotein receptor 2)
- ASH1L (ASH1 like histone lysine methyltransferase)
- ASMT (acetylserotonin O-methyltransferase)
- ATG3 (autophagy related 3)
- ATG9A (autophagy related 9A)
- ATP6V0C (ATPase H+ transporting V0 subunit c)
- ATP9A (ATPase phospholipid transporting 9A)
- ATP9B (ATPase phospholipid transporting 9B)
- ATXN7L1 (ataxin 7 like 1)
- B4GALT1 (beta-1,4-galactosyltransferase 1)
- BACE2 (beta-secretase 2)
- BCKDK (branched chain keto acid dehydrogenase kinase)
- BCL10 (BCL10 immune signaling adaptor)
- BFAR (bifunctional apoptosis regulator)
- BICD2 (BICD cargo adaptor 2)
- BMAL1 (basic helix-loop-helix ARNT like 1)
- BRCA2 (BRCA2 DNA repair associated)
- BRD4 (bromodomain containing 4)
- CACNB1 (calcium voltage-gated channel auxiliary subunit beta 1)
- CASP2 (caspase 2)
- CAV1 (caveolin 1)
- CAV2 (caveolin 2)
- CCDC106 (coiled-coil domain containing 106)
- CCDC25 (coiled-coil domain containing 25)
- CCHCR1 (coiled-coil alpha-helical rod protein 1)
- CCL5 (C-C motif chemokine ligand 5)
- CD163 (CD163 molecule)
- CDC14A (cell division cycle 14A)
- CDHR1 (cadherin related family member 1)
- CEP83 (centrosomal protein 83)
- CERS4 (ceramide synthase 4)
- CHD3 (chromodomain helicase DNA binding protein 3)
- CHRNG (cholinergic receptor nicotinic gamma subunit)
- CREB1 (cAMP responsive element binding protein 1)
- CREB3L1 (cAMP responsive element binding protein 3 like 1)
- CROCC (ciliary rootlet coiled-coil, rootletin)
- CYLD (CYLD lysine 63 deubiquitinase)
- DBP (D-box binding PAR bZIP transcription factor)
- DDX19A (DEAD-box helicase 19A)
- DDX27 (DEAD-box helicase 27)
- DGCR6L (DiGeorge syndrome critical region gene 6 like)
- DHRS2 (dehydrogenase/reductase 2)
- DMP1 (dentin matrix acidic phosphoprotein 1)
- DNAJC6 (DnaJ heat shock protein family (Hsp40) member C6)
- DYRK2 (dual specificity tyrosine phosphorylation regulated kinase 2)
- E2F4 (E2F transcription factor 4)
- EHD1 (EH domain containing 1)
- EHMT1 (euchromatic histone lysine methyltransferase 1)
- EIF1AX (eukaryotic translation initiation factor 1A X-linked)
- EPS8 (EGFR pathway substrate 8, signaling adaptor)
- ERG (ETS transcription factor ERG)
- ERLIN1 (ER lipid raft associated 1)
- FAM163A (family with sequence similarity 163 member A)
- FDFT1 (farnesyl-diphosphate farnesyltransferase 1)
- FMO2 (flavin containing dimethylaniline monoxygenase 2)
- FOXG1 (forkhead box G1)
- FSTL3 (follistatin like 3)
- GAR1 (GAR1 ribonucleoprotein)
- GLI2 (GLI family zinc finger 2)
- HADHA (hydroxyacyl-CoA dehydrogenase trifunctional multienzyme complex subunit alpha)
- HGFAC (HGF activator)
- HMBS (hydroxymethylbilane synthase)
- IKBKE (inhibitor of nuclear factor kappa B kinase subunit epsilon)
- KAT6A (lysine acetyltransferase 6A)
- KPLCE (KPRP N-terminal and LCE C-terminal like protein)
- MLLT11 (MLLT11 transcription factor 7 cofactor)
- MNAT1 (MNAT1 component of CDK activating kinase)
- NAXD (NAD(P)HX dehydratase)
- NPBWR2 (neuropeptides B and W receptor 2)
- NR2F6 (nuclear receptor subfamily 2 group F member 6)
- NRIP1 (nuclear receptor interacting protein 1)
- NTRK2 (neurotrophic receptor tyrosine kinase 2)
- NUP133 (nucleoporin 133)
- PGRMC1 (progesterone receptor membrane component 1)
- PLK1 (polo like kinase 1)
- PMP22 (peripheral myelin protein 22)
- PNLIPRP2 (pancreatic lipase related protein 2 (gene/pseudogene))
- PPP1R17 (protein phosphatase 1 regulatory subunit 17)
- PRB1 (proline rich protein BstNI subfamily 1)
- PRDX6 (peroxiredoxin 6)
- PYGL (glycogen phosphorylase L)
- RAB27A (RAB27A, member RAS oncogene family)
- RARB (retinoic acid receptor beta)
- RASGRF1 (Ras protein specific guanine nucleotide releasing factor 1)
- RBM15B (RNA binding motif protein 15B)
- REX1BD (required for excision 1-B domain containing)
- RRN3 (RNA polymerase I transcription factor RRN3)
- SGF29 (SAGA complex associated factor 29)
- SSBP2 (single stranded DNA binding protein 2)
- TCERG1 (transcription elongation regulator 1)
- TUBB6 (tubulin beta 6 class V)
- UFM1 (ubiquitin fold modifier 1)
- USP1 (ubiquitin specific peptidase 1)
- WDR83OS (WD repeat domain 83 opposite strand)
- ZNF768 (zinc finger protein 768)
